Organism: Homo sapiens
Source: Enrichr library LINCS L1000 Chem Pert
Set type: genes differentially expressed after treatment with a drug or compound
Resource: https://clue.io/

Up-regulated or higher (44):
CYP4A11, KAT7, MARS1, ATRX, GABBR2, FSD1, KHDRBS3, GPATCH1, CAP2, MAMLD1, ADAMTS8, HAVCR1, TCERG1, PPP1CA, CCKBR, CAV2, DGCR11, PAGR1, CPSF7, APBB2, IL27RA, CCHCR1, ABHD2, DTNA, CSNK1G1,
IDH3B, PRCP, HOMER2, TIMM8A, CD3E, ATP2B3, PLEC, DPT, PNLIPRP2, C11orf71, CTSL, KIF5C, PRY, SMNDC1, CCL18, TAFAZZIN, APBA1, CTBP2, TIMM9

Down-regulated or lower (68):
ADH5 AGRN AICDA AKR1C1 ANK2 ANKRD12 AOX1 AP1S2 ASAP3 ASGR2 ASMT ATP6V1C1 ATP9A CA4 CALU CALY CARMIL1 CASKIN2 CD81 CEP97 CIZ1 CLN3 CLTA CRY2 DDX27
EBP EHD1 GNL3L GYG2 HDAC6 ITGB4 LINC01565 MAP4K5 MELK MMP1 NOS3 NRSN2 P2RY14 P4HA2 PAFAH1B3 POLR1HASP RBCK1 RETREG2 SESN1 SKP1 SNHG20 TJP1 TMEM258 TMEM97 USP22
ZNF783 ZNF787 ZNF79 ZNF839 ZNF84 ZNF93 ZNHIT1 ZNHIT2 ZNHIT3 ZNHIT6 ZNRF4 ZP2 ZPBP ZRSR2 ZSCAN12 ZSCAN16 ZYX ZZEF1

Gene set: CPC015 A375 6H-podofilox-10.0
